Gene set: CPC006 MCF7 24H-bi 2536-10.0
Species: Homo sapiens
Database: Enrichr library LINCS L1000 Chem Pert
Set type: genes differentially expressed after treatment with a drug or compound
Resource: https://clue.io/

Up-regulated or higher (268):
AASS, ABCA5, ABHD5, ABI2, ACAA2, ACAN, ACAP1, ACAT2, ACO2, ACOT9, ACTL8, ACTR1A, ADAM17, ADAM23, ADCYAP1, ADGRL4, ADIPOR1, ADRB3, AKR7A2, ALDH3A1, ALDH3A2, ALOX5AP, ANKRA2, ANP32A, AOX1,
AP1S1, AP5S1, APBB2, APMAP, APOA1, APOC4, APOE, APPBP2, ARF3, ARF4, ARHGDIA, ARHGEF3, ARHGEF6, ARID1A, ARPC2, ASAP2, ASGR2, ASH1L, ASIC2, ATF4, ATP13A1, ATP6V0A2, ATP6V0C, ATXN2L, AURKA,
B3GALT4, B4GALT5, BAP1, BAX, BCAT2, BCL7C, BDH2, BIRC2, BRCA2, BZW2, C1orf116, C1QA, C2CD2L, CA12, CACNA1D, CACNA1F, CACNB1, CACTIN, CALD1, CALU, CAMK2B, CAPG, CAPN10, CARTPT, CAV1,
CAV2, CBFA2T2, CCDC144A, CCDC6, CCHCR1, CCND2, CCR9, CD2BP2, CD44, CDC14A, CDC14B, CDC42BPA, CDK13, CEP104, CEP68, CFH, CIZ1, CLCN7, CLPX, CLTA, CLU, CMPK1, CNTNAP2, COBL, COL14A1,
COL18A1, COL1A1, COL6A3, COPZ1, COQ4, CORO1B, COX7C, CRCT1, CREB1, CREBL2, CRISP1, CS, CSF2RA, CTAGE11P, CWH43, CYBB, CYP2C9, CYP4B1, CYP4F11, DCAF11, DDX31, DENND5B, DGKZ, DKFZP434C153, DLG4,
DNAJC6, DNAJC9, DNASE1L3, DPF2, DPM2, DTX2, DYRK2, EDAR, EDEM3, EI24, EIF2B3, EIF2D, EIF4B, ELP3, ELP4, ENDOU, ENPP1, ENSA, ERBB3, ESM1, ETV2, EYA1, EZR, F10, F8,
FAM234B, FAM53C, FBXL6, FGA, FOSL2, FRMD4B, FRS2, FUT4, GABRA4, GGA2, GHR, GJB5, GOLGA2, GOLGB1, GP6, GRM1, GTF2H3, HAB1, HAUS5, HBS1L, HCG4B, HCRT, HIF3A, HIRA, HLA-DRA,
HMGXB4, HOMER2, HSPA13, HTR5A, HUS1, IDH2, IFT122, INTS9, ITIH4, KAT8, KAZALD1, KCNH6, KCNJ12, KCNJ5, KCNK1, KCNK7, KIF15, KIR3DL1, KRIT1, L1CAM, LEPR, LIG3, LIMCH1, LMF2, LRRC14,
MAMLD1, MIA2, MPIG6B, MYLK, NFKBIA, NOTCH1, NOX4, NOX5, NPAS1, NRF1, NSUN7, ODR4, OGFRL1, OSGIN1, PDGFRA, PKP3, PLPBP, PLS1, PMM2, PNMA2, PNP, PPIL2, PPP6R1, PRKCQ, PTGDR,
PTGES, PTN, RAB3GAP2, RAD50, RALB, RETREG2, RSU1, RTCB, SEPTIN6, SGCB, SLC35B1, SPACA9, SPP1, SYNGR3, SYNRG, SZRD1, TAF1A, TALDO1, TANC2, TBC1D1, TBX2, TCP1, THAP12, TLCD3A, TLR5,
TMEM223, TMEM230, TRAP1, TRIM13, TRIM2, VAMP2, VCAM1, VGLL4, VWA7, WWC2, XK, ZDHHC11, ZSCAN5A, ZSWIM1, ZWILCH, ZWINT, ZXDB, ZXDC

Down-regulated or lower (165):
AANAT, AASDHPPT, ACRV1, ACTR5, ADAM12, ADCY2, ADGRB1, ADGRE3, AFF1, ALDH6A1, ALX3, ANAPC5, ANKRD49, ANXA7, AP1M2, AP3D1, APOBEC3G, ARL3, ARL6IP4, ASAH1, ASCC3, ATP2A3, BAHD1, BBIP1, BBS4,
BMAL1, CABIN1, CAPN3, CAPZB, CARMIL1, CASP3, CCL5, CCNH, CCT5, CD164, CD40, CD7, CD74, CDV3, CELA2B, CEP135, CHEK1, CISD1, CLCNKB, CLINT1, CMAS, CMKLR1, COL4A3, COPB2, CYP1A1,
DENND3, DGKA, DIMT1, DNAJA2, DNAJB2, DNAJC4, DOCK6, DRC4, DTNA, DUS2, ECPAS, EEF1D, EFCAB14, EFHD1, EIF3M, ELAVL1, ELOC, EPHB1, FBLN2, FBXO11, FGFR2, FLJ11292, FN1, FRMPD1, FRMPD4,
FRZB, FTCD, GABPA, GABRR2, GATA3, GBP1, GFRA4, GNG11, GNPAT, GORASP2, GPR161, GRIN1, GRM4, GUF1, H2AC16, HFE, HIF1A, HILPDA, HLA-DMA, HRH3, HS2ST1, JPT2, KCND2, KIAA0485, KLK13,
KLK8, KNG1, LAMP1, LBR, LINC01565, LPGAT1, LSM14A, LYPLA1, MACIR, MARS1, MEF2C, MNAT1, MSH6, MTCL1, NPY, NR2E3, NR2F6, NR3C1, NRAS, NRIP3, PCK2, PCM1, PLA2G4A, PLK1, POLR1HASP,
POP4, PSRC1, PTPRK, PVALB, PVR, RAB3GAP1, RBM48, RECK, RETREG1, RFX5, RPS6, RRS1, SMARCC1, SPATA6, TACC2, TCERG1, THAP11, TMCO1, TMEM242, TMEM267, TOP2A, TOX4, TRAPPC6A, TSPAN3, UBE3C,
WIPF2, XPO6, YRDC, ZNF10, ZNF132, ZNF473, ZNF839, ZNF84, ZNF93, ZNHIT1, ZNRF4, ZP2, ZPBP, ZRSR2, ZZEF1
